Gene set: BRD-K51313569_palbociclib_HS578T_24_h_3.33_um
Species: Homo sapiens
Database: Harmonizome dataset LINCS L1000 CMAP Signatures of Differentially Expressed Genes for Small Molecules
Set type: small molecule perturbation
Association: gene-small molecule associations by differential expression of gene following small molecule perturbation
Measurement: gene expression by L1000 assay

Increased expression (41):
- TGM2 (transglutaminase 2)
- KRT18 (keratin 18)
- STK39 (serine/threonine kinase 39)
- OAT (ornithine aminotransferase)
- CDH2 (cadherin 2)
- FGB (fibrinogen beta chain)
- OGT (O-linked N-acetylglucosamine (GlcNAc) transferase)
- EPHA3 (EPH receptor A3)
- ST6GALNAC5 (ST6 N-acetylgalactosaminide alpha-2,6-sialyltransferase 5)
- 1060P11.3
- MAGEA3 (MAGE family member A3)
- RPL31 (ribosomal protein L31)
- MAGEA6 (MAGE family member A6)
- EIF5A (eukaryotic translation initiation factor 5A)
- KLHL24 (kelch like family member 24)
- AMIGO2 (adhesion molecule with Ig like domain 2)
- ARL6IP5 (ARF like GTPase 6 interacting protein 5)
- EIF2S3 (eukaryotic translation initiation factor 2 subunit gamma)
- PTGER4 (prostaglandin E receptor 4)
- ADAMTS1 (ADAM metallopeptidase with thrombospondin type 1 motif 1)
- KDM5A (lysine demethylase 5A)
- TNS1 (tensin 1)
- DDX42 (DEAD-box helicase 42)
- BNIP3L (BCL2 interacting protein 3 like)
- SPR (sepiapterin reductase)
- H2AC6 (H2A clustered histone 6)
- SULT1A1 (sulfotransferase family 1A member 1)
- FOLR1 (folate receptor alpha)
- RRP8 (ribosomal RNA processing 8)
- GLS (glutaminase)
- HACD1 (3-hydroxyacyl-CoA dehydratase 1)
- CRABP1 (cellular retinoic acid binding protein 1)
- CCND2 (cyclin D2)
- BCL3 (BCL3 transcription coactivator)
- SLC2A3 (solute carrier family 2 member 3)
- TFPI (tissue factor pathway inhibitor)
- ADGRL2 (adhesion G protein-coupled receptor L2)
- IGFBP6 (insulin like growth factor binding protein 6)
- H1-2 (H1.2 linker histone, cluster member)
- MAPK13 (mitogen-activated protein kinase 13)
- IDS (iduronate 2-sulfatase)

Decreased expression (150):
ANP32E, APOBEC3B, ASF1B, ASPM, ATAD2, AURKA, AURKB, BIRC5, BMP7, BRCA1, BTG3, BUB1, CCNA2, CCNB2, CCNE2, CDC20, CDC25A, CDC25B, CDC45, CDC6, CDCA3, CDCA4, CDCA8, CDK1, CDK2,
CDKN2C, CDKN3, CENPA, CENPE, CENPF, CENPU, CEP55, CHI3L1, CIT, CKS1B, CLC, CLEC11A, COMP, CPE, CXCL11, DBF4, DCK, DEK, DLGAP5, DNAJC9, DTL, DUOX2, ECT2, EMP2, EXO1,
EZH2, FANCI, FBXO5, FEN1, FOSL1, FOXM1, FZD10, GABRP, GGH, GINS1, GINS2, GTSE1, H2AX, H2AZ2, HJURP, HMGB2, HMMR, ID1, IDO1, JADE2, KIF11, KIF18B, KIF20A, KIF23, KIF4A,
LAP3, LEF1, LIG1, LMNB1, LRRC15, MAD2L1, MAP2K6, MAP7, MCM10, MCM2, MCM3, MCM4, MCM6, MCM7, MCUB, MELK, MKI67, MPO, MSX1, MYBL1, MYBL2, NCAPG, NCAPG2, NDC80, NEK2,
NELL2, NEMP1, NUSAP1, OIP5, PARP2, PBK, PCLAF, PLK1, PLK4, POLA2, POLE2, PRC1, PRKAR2B, PSRC1, PTTG1, RACGAP1, RAD51, RAD51AP1, RFC2, RFC3, RFC4, RNASEH2A, RRM1, RRM2, S100P,
SCGB2A1, SFRP1, SHCBP1, SMC2, SMC4, SPAG5, SPC25, SPDL1, SPRR3, STIL, STMN1, TACC3, TCF4, TCN1, TK1, TMEM97, TOP2A, TPX2, TTK, TYMS, UBE2C, USP1, VRK1, YKT6, ZWINT
